Gene list: GPR157
Species: Homo sapiens
Database: Harmonizome dataset LINCS L1000 CMAP CRISPR Knockout Consensus Signatures
Description: G protein-coupled receptor 157 (NCBI Entrez Gene Database, 80045)
Link: https://ncbi.nlm.nih.gov/gene/80045
Set type: gene perturbation
Association: gene-gene associations by differential expression of gene A following perturbation of gene B
Measurement: gene expression by L1000 assay

Increased expression (249):
CXCL12, IRS2, XPO7, FXYD3, CYP1B1, ADO, EGR2, TLR4, IKZF1, CDC20, EPCAM, MYBPC1, MSMB, NUDT9, IFITM1, TSPAN8, GABRP, COG7, CCL5, TNFSF10, TACSTD2, CX3CR1, NPY1R, THBS2, FABP7,
MAGEA3, CLEC7A, MB, PADI2, HACD1, MARCKS, MAFB, POSTN, LTF, SFRP1, RPS4Y1, CDH1, THBS1, FYB1, CSTA, IL7R, GAS1, GREB1, TRIM22, IFI44L, LY96, MT2A, PTPRN2, RARRES1, IFIT1,
NRBF2, LUM, TARP, ISG15, DNAJB4, ITK, TNNT1, ACTA1, S100P, DSP, PSMA7, TTN, KLRB1, TIMM22, CLDN10, POPDC3, CCN2, DDX11, PRNP, CRABP1, PYCARD, VCAN, ENO3, BPIFA1, GHITM,
PEG3, ROBO1, SERPINA1, PIK3CD, ADH1B, IFI27, NIBAN1, MYL2, TXNDC9, KRT15, SFRP4, TFF1, ASPN, C1orf54, IFIT3, RET, FN1, ASS1, TNNC1, DCN, FCN1, ENPP1, CALCA, C7, SLC2A3,
CYRIA, MT1H, GPM6B, DHRS9, DMD, CPVL, NCF2, SPARC, HNMT, TFF3, TRIM36, ADH1C, MYL1, GGH, RRAS2, SULT1A1, TRPS1, CCR7, RSAD2, SAT1, JPT1, KRT19, MT1HL1, MPDZ, CREB3L1,
HSPH1, PPIF, HSPA6, THEMIS2, RCBTB2, GZMK, KLHL41, DAXX, SELENBP1, GIMAP4, CYTIP, FNTA, COL1A2, LGALS3BP, CASP1, LDB2, S100A14, CRYAB, MICAL2, CXCL13, SLPI, IRAK3, SAMHD1, IL32, CALB1,
CEACAM5, PCTP, CHMP1B, CCR2, MRPL19, SERPINE2, MYOT, HSPA8, CTSC, PDHX, IFI44, AOX1, LPAR6, C3, DMAC2L, ADGRE5, ALDH1A3, SRPX, CHRDL1, CLDN8, C14orf132, ARHGAP6, MT1E, CKM, PKIA,
LCP1, COL6A3, GIMAP6, SERPINF1, DOK5, PHLDA2, COL10A1, PTGER4, PIM1, AKR1C2, ERLIN2, UBE2D1, RGS10, CP, NEU1, MT1F, CYP1A1, CD52, CSRP3, EPAS1, CD86, PLN, VLDLR, PLSCR1, MRPS16,
SLC35A3, BANK1, DAZAP2, LDB3, HOMER1, DIO1, GASK1B, ATP8B4, IFI16, AZGP1, HSPD1, CSRP2, COX5B, CDKN1A, MFAP3L, TMEM33, OLFML3, PDLIM5, WIPF1, LXN, AK4, CYB5R2, CTSS, NAP1L3, NLGN4X,
NAAA, ACTN2, RNF114, TPM3, VSNL1, OAS2, ESRP1, RECK, EXOC5, SAP18, TM6SF1, ABAT, GMDS, TMEM45A, CHN2, CDH3, FBXO11, CXCL8, RRAD, RIOK3, BAZ1A, GSPT2, ACP3, SLC2A10

Decreased expression (249):
MAP7, SPRED2, TXLNA, TPSAB1, HSPB1, GNA11, PMP22, SRC, BMP4, SPRY1, TCF4, PRAME, ARID1A, PIN1, TRAF5, UGCG, GNG12, DEPTOR, MAT2A, MBOAT7, TARDBP, GATM, XIC, AUTS2, CTSZ,
MPRIP, NNMT, SPINK1, MET, SPRY4, SULT1C2, CYTH1, DLX5, SSBP2, RNASE1, PLPP3, SDC3, CA12, CPA3, LHFPL2, ZEB1, EXOSC4, SLC4A2, GPX3, AKAP8, ASNS, SLC26A2, MTCL1, JCHAIN, GJA1,
COPS7A, MMP2, MALL, PTP4A2, RTL8A, DHX40, PLCB3, HP, CNN3, LIMCH1, KANK1, LIMA1, SPATA20, PI4KA, EHD2, IL13RA2, LUC7L3, CDK5RAP3, DMPK, CBX5, SPARCL1, KPNA6, RGS5, GALNT10, PPP1R3C,
PENK, SH3BGRL, SMARCC2, P3H2, SOX9, CUX1, LRBA, KAZN, TLN1, NUCB1, AGR2, COXFA4L2, RXYLT1, DNM1, RERE, DCAF15, COL9A2, TNRC6B, KANK2, PTK2, BCL7A, CD34, DHRS11, EIF4G3, BCL7B,
MIOS, ESM1, ANGPT2, FASN, ZSCAN18, DGCR8, INTS1, OS9, RNF43, NOTCH3, ELN, PKP4, CDC42BPB, MLF2, RAB8A, ITM2C, NCOR2, PKD1, GFAP, FXYD2, BMI1, TRIM28, PLAAT3, ENAH, IFT122,
MGLL, ATN1, FOXF1, SFN, PRKCSH, COL4A2, BTBD3, ALDH2, PIAS3, RHOB, SAFB2, REG3A, TTC3, RHOBTB3, SCGB1D2, PXN, CLTC, COL4A5, CIB2, AMIGO2, REG1A, PLK2, ACACA, MYO1E, PTMS,
RPRD2, ABCC5, SCGN, TULP4, ZNF580, GOLPH3L, PER1, SMG7, MYO9B, DACH1, ACADVL, RALGPS1, SPEN, LTBP2, OGDH, EGLN3, VPS45, PGGHG, ANAPC2, PRRC2A, MCOLN1, CPB1, WDR6, EZR, TSPAN12,
MAPKBP1, SLC25A1, UBE2M, CD320, ADARB1, DVL3, FBN2, FGFR3, KIF5B, SIK1, MID1, CENPT, KLHDC10, ADGRF5, NYNRIN, GOLGA2, TMEM106C, MTMR1, BDNF, PTGS2, TRRAP, SEC14L1, RPL10, IPO13, S100PBP,
AEBP1, CALR, CCDC92, MYO5C, ARHGAP29, MAGEB2, PMF1, AMDHD2, DXO, PAN2, HSPG2, PIP5K1C, VPS72, WIZ, TMPRSS11E, DOCK9, CHD4, ZZEF1, SF3B4, IL18, DDX3X, CAV2, AGAP1, MECOM, LRFN4,
NPR3, KRAS, WASF1, POGK, SNRNP70, CS, RUBCN, COL4A1, DLGAP4, PKD2, IPO9, RAPGEF2, RNF19B, TLE5, SEPTIN6, RTL8C, TNK2, DGS2, DNMBP, DKFZP586I1420, SMARCA4, PKM, PLEKHA5, TRIO
